# methylprednisolone rattus norvegicus gpl85 gds253 chdir

Organism: Rattus norvegicus
Source: Enrichr library Drug Perturbations from GEO 2014
Set type: genes differentially expressed after treatment with a drug or compound
Resource: http://www.ncbi.nlm.nih.gov/geo/

Up-regulated or higher (75):
Apoe, Slc27a2, Serpina1, Pgam1, Gamt, Pcbd1, Mbl1, Baat, Rpl27a, Cpt1a, mt-Co1, Lipa, Abhd14b, Tf, Asgr1, Cyp2c7l1, mt-Cytb, Acaa2, Abcd3, Acadm, Clu, Apoh, Uqcrfs1, Pzp2, Hpx,
Cyp2c23, Gpx4, Mt1a, Akr1a1, mt-Co2, Id3, Actb, Cyp4a1, Atp5po, Hsp90ab1, Cyp2a2, Ech1, Cyp2d3, C4b, Mpc1, Hsd17b4, Acadl, Hadha, Actg1, Apoa1, Pigr, Ppia, G6pc1, Gpx1, Bdh1,
Cyp2c12, Hsd3b7, Ephx1, Spp2, Fgg, Gstt2, Gstm1, Akr7a3, Orm1, Mt2, Ugt1a5, C3, Myl12b, Mug1, Hp, Hbb-b1, U33540, Zfp36l1, Acox1, Fga, S79304_S_AT, Eci1, Ces1c, Plin2, Decr1

Down-regulated or lower (33):
- A2m (alpha-2-macroglobulin)
- AA799804
- AA892248
- Agt (angiotensinogen)
- Alb (albumin)
- Alpl (alkaline phosphatase, biomineralization associated)
- Ccl2 (C-C motif chemokine ligand 2)
- Cd14 (CD14 molecule)
- Cebpb (CCAAT/enhancer binding protein beta)
- Cxcl1 (C-X-C motif chemokine ligand 1)
- Cxcl10 (C-X-C motif chemokine ligand 10)
- Egr1 (early growth response 1)
- Errfi1 (ERBB receptor feedback inhibitor 1)
- Got1 (glutamic-oxaloacetic transaminase 1)
- Hmox1 (heme oxygenase 1)
- Icam1 (intercellular adhesion molecule 1)
- Il1b (interleukin 1 beta)
- Insig1 (insulin induced gene 1)
- Irf1 (interferon regulatory factor 1)
- Kng1 (kininogen 1)
- Lcn2 (lipocalin 2)
- mt-Co3 (cytochrome c oxidase III, mitochondrial)
- Nfkbia (NFKB inhibitor alpha)
- Nr0b2 (nuclear receptor subfamily 0, group B, member 2)
- Pck1 (phosphoenolpyruvate carboxykinase 1)
- Polg2 (DNA polymerase gamma 2, accessory subunit)
- Ptp4a1 (protein tyrosine phosphatase 4A1)
- Ptpn1 (protein tyrosine phosphatase, non-receptor type 1)
- Rbp4 (retinol binding protein 4)
- Sdc4 (syndecan 4)
- Tdo2 (tryptophan 2,3-dioxygenase)
- Thrsp (thyroid hormone responsive)
- Zfp36 (zinc finger protein 36)

Study: GDS253
